# GSE166315 2 V 4 DOCETAXEL MOUSE

Organism: Mus musculus
Source: Enrichr library RummaGEO DrugPerturbations 2025
Set type: genes differentially expressed after treatment with a drug or compound
Resource: https://rummageo.com/

Up-regulated or higher (383):
Cd1d1, Rsad2, Scnn1b, Igsf11, Lipa, Nbeal1, Xaf1, Drc12, Serinc5, Parp11, Syt4, St6gal1, Nectin4, Lgals3bp, Klhl24, Tuba1a, Mppe1, KIAA0040, Ercc5, Myo1e, Plxdc1, Cibar2, Gaa, Rgs12, Nrep,
Pros1, Zfp704, Uggt1, Ccpg1, Fndc10, Golgb1, Mylip, Dop1b, Fam114a1, Ppef1, Kdm7a, Eeig2, Itga2, Col4a6, Creb3l2, Gfra1, Cmpk2, Pard3b, Plag1, Abhd2, Eif2ak2, Klf9, Tor3a, Eda2r, Dpyd,
Hid1, Abca1, Rnasel, Slc29a3, Dnaaf9, Gpha2, Paqr8, Ttyh2, Rnase4, Plekhm1, Tubb4b, Klf3, Mfsd6, Nipal3, Neo1, Ypel2, Plk2, Cdh15, Dock4, Frrs1, Pdcd4, Lrig2, Foxn3, Fnip1, Prxl2c,
Trim7, Tctn2, Cish, Nav2, Efcab6, Plxna1, Nrip1, Kdm5b, Tlr3, Aff1, Gadd45a, Meiosin, Pcdh17, Zan, Trp73, Ccng1, Mmp28, Wnt9a, Crebrf, Noct, Wdr7, Snn, Pbx1, Ypel3, Dgka,
Irf9, Gprin3, S100b, Sema5a, Txndc16, Pik3ip1, Sema6c, Mgst1, N4bp2l1, Pgap1, Efhb, Krt15, Cblb, Dtx3l, Igf2bp1, Sh3rf3, Irf7, Mxd1, Rin2, Rbm44, Slit2, Kmt2e, Sp100, Tcn2, Muc19,
Celf5, Lgals9, Susd6, Ndrg4, Gab2, Xdh, Megf10, Tnfrsf11b, Cemip, Ass1, Tpp1, Thsd4, Manba, Trim21, Dock10, Dtx4, Aldh1l1, Sik1, Dusp16, Acad10, Parp14, Tgfb3, Fbxl20, Kmt2c, Oas3,
Robo3, Jmjd1c, Gpnmb, Tgm5, Evpl, Fnip2, Gdpd2, Pcdh18, Erbin, Resf1, Dmtf1, Pcdh7, Lhfpl2, Btg2, Grik2, Erich3, Dstyk, TAS2R3, Gprc5b, Chdh, Mospd1, Sesn3, Syt17, Vtcn1, Grm4,
Ypel1, Kif26b, Trp53inp1, Lrrc75b, Arnt2, Smtnl1, Usp18, Mims2, Il7, Dennd2c, Arhgef3, Bmf, Ston2, Tgm3, Ltb4r1, Atg9b, Exoc4, Mef2c, Rb1cc1, Tubb3, Cpd, Bcl2l11, Gm2a, Caps2, Tspan7,
Ephx1, Cdk19, Nav1, Dio2, Ralgds, Gpr146, Sorl1, Rgs2, Sox4, Mx1, Nbl1, Fstl4, Tap1, Scarb2, Slc15a3, Adamts4, Atg12, Slc35e3, Dhx58, Serpine2, Hyal1, Rasgef1a, Foxo3, Greb1, Rnf213,
Fn1, Atp1a1, Mettl27, Stat2, Adgrf4, Thsd7a, Trp53inp2, Prss23, Helz2, Dnm3, Lpin1, Cpeb4, Pde5a, Masp1, Pmaip1, Fat1, F13a1, Rnf169, Inka2, Dtna, Cp, Rnf152, Maf, Aff2, Castor2,
Adar, Txnip, Vdr, Grn, Cxcr4, Syt13, Arap2, Heca, Jag1, Ttbk2, Aox1, Agt, Zmat3, Bmpr2, Zkscan1, Nlrp10, Endou, Ak3, Vpreb1a, Zfand2a, Antxr1, Il17rd, Pik3r3, Gdpd5, Sesn2,
Rigi, Zar1, Calcoco1, Tnr, Atf3, Nlrc5, P2rx6, Perp, Notch1, Cdkn1a, Thbs1, Cnnm2, Plch2, Tmem140, Aplp2, Pip5k1b, Pierce1, Nbr1, Cilk1, Cd109, Sft2d2, Isg15, Nceh1, Pmepa1, Pgpep1,
Hbp1, Cd80, Reps2, Chd6, Cyp4v3, Slc26a2, Heg1, B4galt1, Ttc28, Slc43a2, Asap3, Tanc2, Cerk, Slc2a9, Gas7, Fbxo32, Timp3, Vsir, Ppargc1a, Ctsd, Scml4, Parp9, Esyt3, Epha6, Tbc1d8,
Pcdhgc3, Zbtb20, Npc1, Tgfbi, Irs4, Rbms3, Selp, Itm2b, Atp13a4, Mdm2, Chit1, Cpe, Slc4a11, Lrp1, Slc40a1, Samd12, Sulf2, Atoh8, Ngfr, Sec14l5, Ifih1, Bcas3, Syt1, Tulp4, Dyrk1b,
Marchf4, P2rx7, Plekhm3, Tcp11l2, Samd9l, Dbn1, Iqcn, Srgap1, Ankrd7, Slc29a4, Itgb8, Prrg4, Batf2, Mxd4, Zfyve1, Stard9, Asap1, Stat1, Rtp4, Atosa, Kidins220, Dlgap2, Tssk3, Ctso, Rnf128,
Ano3, Shroom2, Aebp1, Psrc1, Kcne5, Pdzd7, Acox3, Tubb6

Down-regulated or lower (398):
Aars1, Abcf2, Actl6a, Adamts8, Afap1l2, Ahcy, Ahsa1, Ak2, Ak4, Ak5, Akt1, Alyref, Anapc15, Ap1s1, Apcdd1, Apln, Aprt, Arhgap19, Arhgdia, Arhgdib, Dok1, Atf4, Atic, Aunip, Aurkb,
Azin1, Banf1, Bcat1, Bex3, Bin1, Bok, Bop1, Bysl, C1qbp, Calr, Cars1, Ccn1, Ccnd3, Ccne1, Cct7, Cdc25a, Cdc45, Cdc6, Cdca7, Cdca7l, Cdk2, Cdsn, Cdt1, Cenpm, Cenps,
Cfl1, Chac1, Chaf1a, Chaf1b, Chtf18, Cisd1, Clspn, Col8a1, Cops7a, Coq2, Creld2, Cstf2, Ctps1, Ctu2, Cyp26b1, Dcaf15, Dctpp1, Ddx11, Ddx18, Ddx27, Ddx56, Dek, Dhcr24, Dhodh, Dhrs13,
Dhrs7b, Dna2, Dnmt1, Dnph1, Donson, Drap1, Dtymk, Dusp5, Dusp9, Dut, E2f1, Ebna1bp2, Eef1d, Eef1g, Efhd2, Egr1, Ehd1, Ehd2, Eif5a, Eif6, Emc6, Emg1, Enkd1, Eno3, Entpd6,
Exosc2, Exosc7, Ezr, F2rl1, Fads2, Fads3, Fanca, Farsa, Fdps, Fdxr, Fen1, Fhl3, Fkbp11, Fkbp4, Fpgs, Fyb1, Gadd45gip1, Gale, Galk1, Gapdh, Gars1, Gcat, Gemin6, Get4, Gfra2,
Gjb3, Gmnn, Grhpr, Grwd1, Guk1, H1f2, H1f4, H1f5, H2ac19, H2ac20, H2ac4, H2ax, H2az1, H3c1, H3c13, Haus4, Haus5, Haus7, Hdac10, Heatr3, Hhip, Hirip3, Hmga1, Hmgb1, Hmgb2,
Hmgn1, Hnrnpab, Hsp90aa1, Hsp90ab1, Hspa4, Hspa5, Hspd1, Htra2, Ier2, Ifrd1, Ifrd2, Inpp4b, Isy1, Itga3, Itga7, Itgb3, Jdp2, Klf16, Klf2, Klhdc8a, Kmt5a, Kpnb1, Krt18, Krt80, Lage3,
Lbh, Ldha, Ldlr, Lig1, Lmnb1, Lmnb2, Loxl3, Lrrc59, Lsm3, Lss, Lyar, Mapk12, Mars1, Mbd3, Mcm10, Mcm2, Mcm3, Mcm4, Mcm5, Mcm7, Mdc1, Mis18a, Mms22l, Mogs, Mrm3,
Mrpl12, Mrpl18, Mrpl28, Mrpl57, Mrps34, Mrps7, Mrto4, Msh6, Mthfd1, Mthfd1l, Mvk, Mybbp1a, Mybl2, Myg1, N4bp3, Naa10, Naa50, Nans, Nasp, Ncaph2, Ncln, Nefl, Nelfe, Nhp2, Nle1,
Nmral1, Noc2l, Nolc1, Nop16, Nop2, Nop56, Npm3, Nrarp, Nrm, Nsun2, Nudc, Nup107, Nup85, Nxph3, Odc1, Osbpl6, Otulin, Pals2, Parp1, Pck2, Pclaf, Pdlim2, Pdxp, Pelp1, Pfas,
Pfdn6, Pfkl, Pgp, Phb2, Phf5a, Phgdh, Pin1, Pkm, Pkmyt1, Plaur, Pmf1, Pmvk, Pola2, Pold1, Pole4, Rpa2, Polr2e, Polr3g, Ppan, Ppif, Ppil1, Ppm1g, Ppp1r14b, Prkar2b, Prmt5,
Prpf31, Psat1, Psmb5, Psmb6, Psmc3, Psmd3, Psph, Ptges3, Ptrh2, Pwwp3a, Pycr2, Rad51ap1, Raly, Ranbp1, Rangap1, Rbbp7, Rcc1, Recql4, Rmi2, Rnaseh2a, Rnf126, Rnps1, Rpa1, Rpia, Rpl12,
Rpl3, Rpl8, Rps2, Rps6ka4, Rras2, Rrm2, Rrp12, Rrp1b, Rrp9, Ruvbl2, Sae1, Samd1, Sdf2l1, Selenoh, Serbp1, Set, Shmt1, Shmt2, Siah2, Sipa1, Skp2, Slbp, Slc1a5, Slc25a10, Slc25a29,
Slc25a33, Slc52a2, Slc7a5, Smco4, Snrpa1, Snrpb, Snrpc, Socs1, Sparc, Spata18, Spc24, Spire2, Spout1, Srm, Srrt, Srsf1, Srsf2, Ssna1, Ssrp1, Stoml2, Supt16, Susd1, Tars1, Tbrg4, Tcf19,
Tcof1, Tedc1, Thoc3, Thop1, Tigit, Timeless, Timm13, Timm8a1, Tinagl1, Tinf2, Tipin, Tk1, Tmem238, Tmpo, Tmt1b, Tnc, Tnfsf9, Tomm22, Tomm40, Tonsl, Tpi1, Trmt2a, Trmt61a, Tsen34, Ttc7,
Ttll12, U2af1, U2af2, Ube2m, Ube2s, Uck2, Uhrf1, Umps, Ung, Usp1, Vars1, Vti1b, Wdr18, Wdr4, Wdr46, Wdr74, Wdr76, Xrcc6, Yars1, Ybx3, Yrdc, Zfp367, Zwint

Study: GSE166315
